Organism: Homo sapiens
Source: Enrichr library LINCS L1000 Chem Pert
Set type: genes differentially expressed after treatment with a drug or compound
Resource: https://clue.io/

Up-regulated or higher (112):
- ABCC6 (ATP binding cassette subfamily C member 6)
- ACOX1 (acyl-CoA oxidase 1)
- ACVR1B (activin A receptor type 1B)
- ADCK2 (aarF domain containing kinase 2)
- AHCYL2 (adenosylhomocysteinase like 2)
- ALAS1 (5'-aminolevulinate synthase 1)
- ANXA9 (annexin A9)
- AOX1 (aldehyde oxidase 1)
- APMAP (adipocyte plasma membrane associated protein)
- APOE (apolipoprotein E)
- APOOL (apolipoprotein O like)
- APPBP2 (amyloid beta precursor protein binding protein 2)
- ARF3 (ARF GTPase 3)
- ARHGAP28 (Rho GTPase activating protein 28)
- ATXN2L (ataxin 2 like)
- BBIP1 (BBSome interacting protein 1)
- C11orf71 (chromosome 11 open reading frame 71)
- C2CD2L (C2CD2 like)
- CA12 (carbonic anhydrase 12)
- CA4 (carbonic anhydrase 4)
- CA5BP1 (carbonic anhydrase 5B pseudogene 1)
- CACNA1D (calcium voltage-gated channel subunit alpha1 D)
- CALCRL (calcitonin receptor like receptor)
- CALU (calumenin)
- CAPN9 (calpain 9)
- CCDC144A (coiled-coil domain containing 144A)
- CCDC59 (coiled-coil domain containing 59)
- CCKBR (cholecystokinin B receptor)
- CCL8 (C-C motif chemokine ligand 8)
- CCNA1 (cyclin A1)
- CCNA2 (cyclin A2)
- CCND1 (cyclin D1)
- CCND2 (cyclin D2)
- CD58 (CD58 molecule)
- CDC14B (cell division cycle 14B)
- CDC42SE1 (CDC42 small effector 1)
- CDKN2A (cyclin dependent kinase inhibitor 2A)
- CDS2 (CDP-diacylglycerol synthase 2)
- CHRDL1 (chordin like 1)
- CIB2 (calcium and integrin binding family member 2)
- CNNM3 (cyclin and CBS domain divalent metal cation transport mediator 3)
- COCH (cochlin)
- COL1A1 (collagen type I alpha 1 chain)
- CRISP1 (cysteine rich secretory protein 1)
- CTRB2 (chymotrypsinogen B2)
- CYP2E1 (cytochrome P450 family 2 subfamily E member 1)
- DCTN5 (dynactin subunit 5)
- DDAH1 (dimethylarginine dimethylaminohydrolase 1)
- DHRS12 (dehydrogenase/reductase 12)
- DHX38 (DEAH-box helicase 38)
- DNASE1L3 (deoxyribonuclease 1L3)
- DOCK2 (dedicator of cytokinesis 2)
- DPT (dermatopontin)
- DR1 (down-regulator of transcription 1)
- ENPP1 (ectonucleotide pyrophosphatase/phosphodiesterase 1)
- EXOG (exo/endonuclease G)
- FBXO24 (F-box protein 24)
- GADD45A (growth arrest and DNA damage inducible alpha)
- GBE1 (1,4-alpha-glucan branching enzyme 1)
- GINS3 (GINS complex subunit 3)
- GNAQ (G protein subunit alpha q)
- GNB5 (G protein subunit beta 5)
- GOLGA1 (golgin A1)
- GRK6 (G protein-coupled receptor kinase 6)
- H2AZ2 (H2A.Z variant histone 2)
- HERC6 (HECT and RLD domain containing E3 ubiquitin protein ligase family member 6)
- HES1 (hes family bHLH transcription factor 1)
- HESX1 (HESX homeobox 1)
- HIC2 (HIC ZBTB transcriptional repressor 2)
- HLA-DRA (major histocompatibility complex, class II, DR alpha)
- HRH4 (histamine receptor H4)
- ICAM3 (intercellular adhesion molecule 3)
- IGF2R (insulin like growth factor 2 receptor)
- IGHM (immunoglobulin heavy constant mu)
- IL16 (interleukin 16)
- IQCH (IQ motif containing H)
- LAMA3 (laminin subunit alpha 3)
- LDHC (lactate dehydrogenase C)
- MELK (maternal embryonic leucine zipper kinase)
- MRPL33 (mitochondrial ribosomal protein L33)
- MTERF3 (mitochondrial transcription termination factor 3)
- NOTCH1 (notch receptor 1)
- NPAS2 (neuronal PAS domain protein 2)
- NPY (neuropeptide Y)
- NR0B1 (nuclear receptor subfamily 0 group B member 1)
- NR0B2 (nuclear receptor subfamily 0 group B member 2)
- NR4A2 (nuclear receptor subfamily 4 group A member 2)
- NRF1 (nuclear respiratory factor 1)
- PAGR1 (PAXIP1 associated glutamate rich protein 1)
- PATJ (PATJ crumbs cell polarity complex component)
- PLEKHM1 (pleckstrin homology and RUN domain containing M1)
- PLS1 (plastin 1)
- POU3F2 (POU class 3 homeobox 2)
- PRCP (prolylcarboxypeptidase)
- PROS1 (protein S)
- PTMA (prothymosin alpha)
- PTPRC (protein tyrosine phosphatase receptor type C)
- RETREG2 (reticulophagy regulator family member 2)
- RMC1 (regulator of MON1-CCZ1)
- SPICE1 (spindle and centriole associated protein 1)
- TAF7L (TATA-box binding protein associated factor 7 like)
- TCP11L1 (t-complex 11 like 1)
- TEX10 (testis expressed 10)
- TFAP2A (transcription factor AP-2 alpha)
- TGFB2 (transforming growth factor beta 2)
- TMEM230 (transmembrane protein 230)
- TMEM97 (transmembrane protein 97)
- ZNF274 (zinc finger protein 274)
- ZNF451 (zinc finger protein 451)
- ZNF512B (zinc finger protein 512B)
- ZNF586 (zinc finger protein 586)
- ZNF816 (zinc finger protein 816)

Down-regulated or lower (63):
METRN CALY JMJD6 JADE2 AMACR JPT2 NUSAP1 GNPDA1 ARHGAP32 DAXX CHORDC1 NISCH PPP2R3C HROB ITPR2 CDK5RAP3 TMCO1 MAPKAPK2 SERPINE1 CD52 AURKA CDKN1C TCERG1 RFC2 RPN1
BHLHE40 ARHGEF3 HLF FXYD7 CSPG5 PGRMC1 CD84 HLTF LYRM1 NTRK2 PTPN6 HS6ST1 CASP3 ADSL CLDN7 ATP6V1C1 PLEKHH3 CAMSAP2 FGFR2 AKR1C1 AFF1 DMAC2L TRMT5 PPIA ACVR1
TMEM258 GDI2 SH3BP5 PCM1 ARHGAP25 NIPSNAP1 C2CD2 NUS1P3 MYO1F BAHCC1 FOXG1 OPLAH RECK

Gene list: CPD002 PC3 6H-trichostatin a-10.0
